Organism: Homo sapiens
Source: Enrichr library LINCS L1000 Chem Pert
Set type: genes differentially expressed after treatment with a drug or compound
Resource: https://clue.io/

Up-regulated or higher (52):
AP1S1, CCND1, UBQLN2, AURKA, ANGEL2, CCND2, MSX1, ARID5B, CA4, ISYNA1, ENSA, RAC2, FBXO9, FAM182B, ADAP1, DCAF11, KCNA6, WASHC3, DGCR6L, EPHX2, ITGA8, KIAA0753, ADH5, ALMS1, UBE2C,
CREB1, PSMG1, COPS8, EI24, OGFRL1, GMFB, HOMER2, CAPN10, AP3S2, HIC2, CCKAR, ACSF2, ZSCAN5A, DKK3, ZSWIM1, ATXN2L, MNAT1, FDFT1, APOA1, DPM2, AP2S1, KIF3B, CLN8, NAP1L1, DTX2,
FAM149B1, RAB15

Down-regulated or lower (63):
AADAC, AAGAB, ABCF1, ACSL5, ADCY2, ALDH4A1, AMZ2, ANXA11, ASAH1, BATF, BCL6, C3, C8A, CCND3, CDC16, CDK10, CENPC, CIAO3, COASY, CPNE6, DDX3X, DDX5, DRAM1, DRD1, DSG2,
ECEL1, EGOT, ELAVL1, EML3, FHL2, FKBP4, FNBP1, GMPPA, GRM1, GYPA, HERC6, HFE, HIF1AN, HROB, HTATSF1, IFNA2, KXD1, MAP2K2, MAPKAPK2, MARS1, MEIS3P1, MELK, MRPL19, MTMR7, NBR1,
NCR3, NUS1P3, P4HTM, PLCB3, PRY, RECK, RFC2, RPN1, SPTAN1, SUPT20H, TAFAZZIN, VIPAS39, ZNF586

Gene set: CPC006 PC3 6H-zm 336372-102.71
